Gene set: BRD-K21064560_-666_A375_6.0_h_10.0_um
Species: Homo sapiens
Database: Harmonizome dataset LINCS L1000 CMAP Signatures of Differentially Expressed Genes for Small Molecules
Set type: small molecule perturbation
Association: gene-small molecule associations by differential expression of gene following small molecule perturbation
Measurement: gene expression by L1000 assay

Increased expression (66):
1060P11.3, ABCC4, ADM, ALDOC, ARHGEF2, ATP2B1, BHLHE41, BNIP3, BNIP3L, CALR, CANX, CD55, CD99, CEBPG, CHAC1, CTH, CXCL8, DDIT3, DDIT4, DNAJB9, DPP4, DUSP1, EDEM1, EIF1, FADS1,
FTH1, GADD45A, GDF15, GLRX, HERPUD1, HILPDA, HMOX1, HSP90B1, HSPA13, HSPA1A, HSPA6, JCHAIN, JUN, LARP6, MAN1A1, ME1, MT1F, MXI1, MYC, NDRG1, NIBAN1, PDIA4, PFKFB3, PLOD2, PSAT1,
PTGS1, RIOK3, SDF2L1, SEC24D, SLC16A3, SLC2A3, SLC33A1, SLC7A11, SOD2, SRGN, SULF1, TNFAIP6, TNIP1, VCAM1, VEGFA, XBP1

Decreased expression (14):
ACTG2, CALD1, CCND1, CD24, CEMIP2, FABP4, IL1RN, MEIS1, MGP, NUP62, PEBP1, PSRC1, S100A2, SPRR3
